Set: BRD-K66199575
Species: Homo sapiens
Database: Harmonizome dataset LINCS L1000 CMAP Chemical Perturbation Consensus Signatures
Set type: small molecule perturbation
Association: gene-small molecule associations by differential expression of gene following small molecule perturbation
Measurement: gene expression by L1000 assay

Increased expression (2):
MMP11 PEX26

Decreased expression (26):
- POLR2I (RNA polymerase II subunit I)
- TBCB (tubulin folding cofactor B)
- MNDA (myeloid cell nuclear differentiation antigen)
- CAPNS1 (calpain small subunit 1)
- FPR1 (formyl peptide receptor 1)
- COX6B1 (cytochrome c oxidase subunit 6B1)
- TMEM147 (transmembrane protein 147)
- NCF1C (neutrophil cytosolic factor 1C (pseudogene))
- PLBD1 (phospholipase B domain containing 1)
- LSM14A (LSM14A mRNA processing body assembly factor)
- TOR1AIP1 (torsin 1A interacting protein 1)
- RHOBTB1 (Rho related BTB domain containing 1)
- CCP110 (centriolar coiled-coil protein 110)
- AGTPBP1 (ATP/GTP binding carboxypeptidase 1)
- GPI (glucose-6-phosphate isomerase)
- CD14 (CD14 molecule)
- ZNF146 (zinc finger protein 146)
- SPART (spartin)
- TLR2 (toll like receptor 2)
- CA12 (carbonic anhydrase 12)
- MYO1F (myosin IF)
- NKG7 (natural killer cell granule protein 7)
- RYR1 (ryanodine receptor 1)
- GCA (grancalcin)
- RAB27A (RAB27A, member RAS oncogene family)
- ITGAM (integrin subunit alpha M)
